Gene list: CPC011 MCF7 24H-cgs 12066b-10.0
Species: Homo sapiens
Database: Enrichr library LINCS L1000 Chem Pert
Set type: genes differentially expressed after treatment with a drug or compound
Resource: https://clue.io/

Up-regulated or higher (68):
AAGAB, ABCA6, ACTL7A, ALDH1A3, APEH, ARHGAP19, ARHGAP28, ARHGEF10, ATXN2L, CAST, CCNB1, CROCCP3, CTBP2, CTRB2, DTNA, EIF4E, EPB41L1, ESR1, FBLN1, FBXW10B, GLO1, GNL3L, HAVCR1, HIC2, HTR3A,
IFNA14, IFNGR1, IGFBP1, INHBE, IRS4, ITGBL1, ITIH3, ITIH4, KAT7, KCTD14, KDM4A, KHDRBS3, LAG3, LDHC, LGR5, LIG3, MAPKAPK2, MPP3, MVB12B, NEMP1, NOL7, NOX4, NPR1, NPY4R, ODAD2,
OTOF, PIN1P1, PPAN, PPP6R1, PRDX2, PRPF18, PRR5, PRY, PTPRC, PYCR3, SLC66A2, SNHG20, SRCAP, TBX10, UMPS, VPS26C, WFDC8, ZWILCH

Down-regulated or lower (132):
ABLIM1 ACOT7 ACTG1 ADAM5 ADAMTS9 ADM ADRB2 ADSS2 AKAP13 ALOXE3 AMD1 ANGPT2 ANKRD40 ANXA11 AP3S2 APOC4 ARFGEF1 ARHGEF3 ASGR2 ASMT ASRGL1 ATF5 ATG9A ATN1 ATP2B2
ATP2C1 ATP9A BACE2 BMAL1 BMP7 BRCA2 BSPRY CADM4 CALCRL CALR CCDC33 CCDC40 CCHCR1 CCT3 CD207 CD86 CDK1 CDK2 CLSTN1 COASY CORO1A CREB3L1 CROCC CRY2 CSTF1
CXCR4 CYP4A11 DBP DCP1A DCPS DDT DDX19A DNAJC9 DNASE2 DPP4 DRD1 DUSP1 EBF2 EEF1D EIF1 EPHB3 ERAP1 EXOC6B EZH1 FCAR FLOT1 FLT1 FUBP1 GABRQ GALNT3
GDNF GFI1B GGNBP2 GHRHR GLUD1 GNPAT GRM2 GYPB H2AC11 HARS1 HDC HIKESHI HLF HLTF HMGCR IL1R1 INPP1 IPO13 KAZALD1 KBTBD2 KHDC4 LINC00588 LSR MNAT1 MRPS16
MRPS2 MTCL1 NR2F6 NRSN2 NRTN NUP93 OXA1L PAK6 PANX1 PGRMC1 PIN1 PLA2G4A PMM2 POLD4 PPP1R14B PRB1 RAB27A RAI14 RBM15B RETREG2 RSRP1 SLC25A14 THRA TIMM17B TMCO1
TMEM97 TOP2A TOR1AIP1 TPD52L2 WASHC4 WDR83OS ZNF586
